Sumatriptan
Homo sapiens, Enrichr library LINCS L1000 Chem Pert Consensus Sigs

Set type: genes differentially expressed after treatment with a drug or compound
Resource: https://maayanlab.cloud/sigcom-lincs/#/Download

Up-regulated or higher (245):
ABCA8, ABCC5, ACAT1, ACSL1, ADAM9, AEBP1, AHNAK2, AKR1C1, AMIGO2, AMOTL2, ANGPTL2, ANPEP, ARG2, ARHGAP29, ARMCX1, ARPP19, ASPN, ATG3, ATP6V1D, AXL, BAD, BCAT2, BHMT2, BICC1, BIRC2,
C1GALT1, CAP2, CCDC86, CCN3, CCNB1, CCNG2, CD36, CD55, CGRRF1, CHN2, CILP, CLEC2B, CLEC3B, CLGN, CLIC5, CNIH1, COL10A1, COL16A1, COLEC12, COMP, CPB1, CPVL, CTSK, CXCL13, CXCL14,
CXCL9, CYB5R1, CYTL1, DCN, DEGS1, DLC1, DNAJB14, DNM1, DPP4, DPYSL2, DSE, DYNC1LI1, DYRK3, ECM2, EIF1AX, EIF1B, ELAC2, ENOPH1, ENPP1, EPB41L3, EPCAM, ESF1, EVA1B, EVC, EVI2A,
EXT1, FAP, FASTKD3, FBLN2, FCHO1, FGL2, FIS1, FLG, FMO1, FN1, FOXD1, FRMD4B, FUT1, FUT8, GLRX2, GLS, GOLGA8A, GPX3, GREM1, GULP1, HAPLN1, HAUS3, HDGFL3, HMGB2, HOXB2,
HOXB6, HOXC10, HOXC6, HSPA8, IFRD2, IGF1, IGHMBP2, IPO13, ITGAE, JAM3, KCTD12, KIF1A, KLK6, LACTB2, LAMB1, LAMP5, LAMTOR3, LOXL2, LPAR1, LRP2, LRRC15, LRRC17, LRRC2, LSM6, LYPLA1,
MAF, MAP4K5, MBIP, MBP, MCUB, MCUR1, MFAP5, MFHAS1, MICU2, MINPP1, MLLT11, MME, MMP2, MOK, MOXD1, MRPL12, MRPL20, MSANTD2, MYH10, MYLK, MYOF, NAA40, NAT1, NAV3, NID2,
NINJ2, NME3, NNMT, NOX4, NPY1R, NVL, OMD, PAEP, PAK1IP1, PCLAF, PCNA, PDGFC, PDGFRA, PDGFRL, PEG10, PFDN4, PFN2, PHLDA2, PHTF2, PIEZO2, PLAAT3, PLCL1, PLEC, PLEKHB2, PLEKHM1,
PLK2, PLS3, POGLUT2, PPIF, PPP1R14B, PRDX3, PRKD1, PROCR, PRRG1, PTGER3, PTS, PTX3, QPCT, RAB11FIP2, RBM47, REXO2, RGS5, RTN2, RWDD1, SAC3D1, SACS, SAR1B, SCNN1A, SEMA3C, SFRP4,
SGCE, SH3TC1, SIDT2, SLBP, SLC14A1, SLC20A1, SLC38A6, SLC75A1, SLIT2, SLK, SMAD7, SPOCK1, SPON2, SRM, SUCLA2, SULT1C2, SUPV3L1, TACC3, TFPI2, THBS2, TIAL1, TM9SF3, TMEM14B, TMEM165, TMEM176B,
TMEM243, TMEM70, TNFRSF10B, TRIM8, TWIST1, TXNDC9, TYMS, UCHL1, UCP2, VCAM1, VDR, WASL, WT1, ZCCHC24, ZEB1, ZNF415, ZNF512B, ZNF83, ZSCAN18, ZWINT

Down-regulated or lower (245):
SMARCD2, MYO1B, IFI44L, S100A9, DLK1, F3, ATF3, DEFA6, CD59, ITK, APOBEC3B, TSPAN7, CD40, SINHCAF, TFF3, BCAT1, CLCA1, MT1HL1, MT1G, FGFR3, OS9, NT5E, SLPI, ALCAM, REL,
ATP2B4, FABP1, MT1F, KRT19, PRF1, MGST3, E2F2, PPM1H, CD3E, SRD5A1, ATXN7L3B, NIPSNAP1, PDE4B, SEL1L3, KRT13, SLC1A3, DEFA5, PSAT1, LY75, SLC6A14, S100A7, CYP4B1, CSRP2, TNFAIP2, NKG7,
ARHGAP26, LAMP3, HLA-DOB, SELL, EIF4B, TSC22D1, NLRP2, FAR2, SLC15A2, RBMS1, RNASE6, FGR, IFIH1, FOXN3, EML4, KYNU, BTG1, TMEM45A, SCD, INSIG1, APOC2, ANXA6, PSMB8, ZIC1, RBP1,
ALDH1A3, CCNB1IP1, DEFB1, ELANE, RUBCNL, IL1RN, HDAC6, PADI2, KDM3A, VSNL1, NUCKS1, GNAQ, SET, SERPINB2, GPM6B, PRKCH, IL2RG, CTNNA2, TNIK, AUTS2, LGALS3, LEFTY1, SCG2, TAPBP, PI3,
PGAP3, AQP9, MEIS1, STK38L, CARMIL1, BCL11B, SPRR3, MAMLD1, CEP57, KRT15, MXI1, KLF9, PLSCR1, PRSS21, HSPB1, CEACAM1, RASGRP1, DHRS3, ALDOC, MSMO1, TARP, ITIH2, TNFSF10, KMO, BIN2,
PBX1, FAM107A, LGALS9, VWA5A, CASP1, MYB, AK4, CACNA2D2, ANXA1, UFC1, MT1X, MAP2K6, SLC4A1, CXADR, TMED9, GALNT12, TARBP1, BIRC3, IGFBP2, ALOX5AP, ABLIM1, CTTN, ZNF395, RCAN1, RPN2,
GABRP, NDRG2, PPP1CB, CSGALNACT1, TF, DAXX, MSX1, GANAB, GATM, FXYD3, LY6D, PEA15, METRN, PRMT1, ATP1A1, CDK14, CCR7, IFITM1, VWF, CRISP3, GRIA2, COQ8A, NMI, CSTA, FEZ1,
PLAC8, SERPINA3, IFITM2, LCN2, ARID5B, TENT5A, DNMT3A, ACTN1, IRF6, SEC14L1, S100A12, S100A8, CEACAM6, NELL2, PRKCB, IDH2, SORBS2, GPATCH8, CD200, MS4A3, GLUL, CDKN1A, OLFM4, SNAP25, USP18,
FABP7, ISG15, DNM1L, PROM1, MMP12, TACSTD2, SLC5A6, MX1, LCK, ISG20, RCN1, RARRES1, RHOB, P2RX4, LRP4, SRC, RAB27A, MMP7, YWHAZ, CRELD2, CEP70, IFITM3, IL7R, BACE2, LGR5,
CXCL8, KRT5, CXCL5, PCSK1, TRAF1, CYP2J2, NES, DDIT4, LTF, CES1, PODXL, MEF2C, CCL20, CCL4, OLFM1, LMO4, TNFAIP3, XRCC5, DRC9, OAS2
